Ilomastat
Homo sapiens, Enrichr library LINCS L1000 Chem Pert Consensus Sigs

Set type: genes differentially expressed after treatment with a drug or compound
Resource: https://maayanlab.cloud/sigcom-lincs/#/Download

Up-regulated or higher (246):
MMP2, TIMM9, HSPA6, TYMS, PARVB, MPST, GNAS, CD40, MDK, SDC2, DUSP11, CNPY3, FKBP4, SNRPB, CCND2, SMARCB1, SUPV3L1, LUM, CHST2, ST18, SMAD1, CHMP6, HBB, CRKL, TUBB2B,
FZD2, LGALS1, SELENOP, NECAB3, MAF, CSE1L, SALL1, PCLAF, S100A4, ADA, CYP1B1, KCTD14, GPC3, TRIP4, COL1A1, EZH2, SMAD7, PSMA2, SST, COL9A3, PCOLCE, MRPL15, TALDO1, PDCD10, STXBP6,
HAUS7, SLC7A8, NREP, CCNE1, RETREG1, IMPA2, RRAS2, HSPA8, HMGB2, PRKD3, RAN, GNG11, TGFB1, SNX10, PROM1, CENPU, EXOC3, MAGEA12, MCM5, PSMA1, PDGFRA, CCL4, GOLM1, EIF2S2, HSPA4,
CD74, SNAP29, NXN, AURKB, COLEC12, MAPK1, CADM1, EEF1A2, PTGIS, UFD1, DFFA, NFATC3, TCP1, DENND1B, RANBP1, HOXC6, LPAR6, PIP5K1B, GNAI1, FOXM1, MCM6, RNH1, ABHD3, MSH2, HAT1,
MFAP5, RNF19B, CCDC86, PCSK1, PSMC3, FASTKD3, NUSAP1, PLIN2, RTN1, CKS1B, SSBP2, COL1A2, MLLT11, MAGEA6, IL17RB, AKR1C3, POSTN, COL2A1, HLA-DRA, SNCAIP, PQBP1, CCL2, OIP5, CPB1, HLA-DPB1,
SLC3A1, UGP2, CRABP1, MN1, P3H2, ENPP2, NCOA4, APOBEC3G, PACSIN3, CDC45, MRPS2, ISYNA1, PLEKHF1, TBL1XR1, CDC20, STC1, CYB5R2, ACAA2, CDKN1C, CD36, HOXB2, PCK1, DTL, TACC3, GINS2,
RCAN2, CYTL1, POLR3C, DLGAP5, HPN, RCBTB2, TUBB4B, TXNDC9, PEA15, KCNE4, TUBB3, SMYD2, SPP1, KCNJ16, FHL1, FOXG1, VPS72, HOXD1, EGFL6, LYZ, SPARC, FEN1, PAFAH1B1, CCNB1, DHDDS,
NUAK1, MAGEA3, PJA1, YWHAH, GINS1, PDE4A, VBP1, ARNT2, SUV39H1, NPTX2, POLR2E, PSMD14, SUCLA2, TUBB2A, ANXA4, HLA-DRB1, TWIST1, NIT1, RPA3, HSPB8, COMMD8, CASP3, PRIM1, TMSB15A, CRYAB,
IFRD2, PPOX, PDZK1, CAPN2, PCNA, NFU1, PSMB3, DNAJB6, LY6E, TENT4A, TESK1, ASPN, ANPEP, WDR45, DLC1, GABRE, IFI6, CLDN10, NMU, POLE2, LIN28A, MME, DNM1L, ADRM1, SV2B,
SLC27A3, CXCL14, ARG2, FGFR2, MCM2, FGFR1, PPFIBP2, LOX, AMPH, HBD, TGFBI, RPS4Y1, TRIP13, ILF2, HPRT1, SP3, STMN1, RNASE1, IFIT1, CHN1, CDKN3

Down-regulated or lower (247):
BTG1, SLC6A14, ALDOC, S100A7, RDH11, C3, AKIRIN1, CEACAM6, R3HDM2, ISCU, CYP24A1, CCDC47, KDSR, AK4, RNF167, DUSP6, GPRC5A, SPRY2, UQCRH, NT5E, PIK3C2B, SEL1L3, CXCL9, EREG, LYPLA1,
ACSL3, DUSP1, HIGD2A, MT1HL1, P4HTM, FGFBP1, CXCL1, PPL, KCNN4, NME3, OSMR, CLEC11A, CXCL3, CSTA, ENC1, TFPI, CAV1, TNFSF4, MMP9, DIRAS3, TARP, MYB, IKZF1, HTRA1, TM7SF2,
CCN2, CELF2, HIPK1, OPN3, SCEL, SCD, HSD11B1, S100P, MT1G, SPINT2, USP6NL, THBD, PNRC1, NPAS2, LTBP2, SLCO1B3, TBX2, TNFAIP3, MEF2C, RHCG, CTSH, S100A8, DSP, ITGB4, LAMC2,
TUBB6, USP7, MT1H, KRT17, BASP1, ALCAM, TMEM45A, NRP1, APOD, CCN1, RRN3, FADS1, SPTBN1, ECHDC2, HMGCS1, FLG, EFNB2, ERO1A, CAMK2N1, BRD2, CXADR, TNS3, C7, CCNA1, FBXO11,
ABCA1, KRT10, CRYBG1, MYLK, RAB11FIP2, PLAT, NFAT5, ZMYND8, COBL, DNAJA3, EGR1, CLK4, C1RL, AGR2, IL6ST, MCTP1, MYO6, UGT2B28, APOC1, UGGT2, TRIM29, SLPI, ATP1A1, EMP2, S100A9,
BBX, GPX2, HIVEP2, RALGDS, SCNN1A, PEBP1, PER2, CCDC6, CXCL5, ADGRG6, LTA4H, S100A2, CTSD, DHRS2, SRC, AMACR, HAL, FGFR4, NEBL, BEX3, ESR1, P4HA1, SREBF1, RABGGTB, UPK1A,
CAVIN2, UGCG, HSD17B6, MT1X, KLF5, TNFRSF10B, PECR, ALDH3B2, NETO2, LUC7L3, KRT13, PI3, TNFAIP2, KYNU, NRCAM, GOLGA8A, CTTN, F2R, CDK14, PLAU, DKK1, CXCL2, RGS2, MLPH, LRBA,
ATP2B1, FST, KRT81, JAG1, ZFP36, TGFBR2, GAS6, PURA, SAT1, LTBP3, BCL6, ID4, KLK10, ZBED2, PERP, LONP2, PEG3, ACTN1, TOX3, TGM2, RARRES1, CD27, PHLDA1, KRT6A, KRT7,
ANO10, IGFBP4, EDEM1, FYB1, FAM107A, ABLIM1, CLCN3, SPOCK2, IL7R, TARBP1, ADIRF, DUSP5, PTX3, CDH1, SERPING1, STEAP1, SFN, TSPYL5, MYO1B, SERPINB1, ZNF274, KLHL2, MSMO1, TRAPPC3, FOSB,
LAMC1, SPRR1B, SCGB2A2, BCHE, ALOX15B, KRT15, HPGD, COCH, AREG, KRT6B, KRT5, CARMIL1, CTSG, TBC1D4, GATA6, KRT14, COL4A5, TACSTD2, KRT23, TNFRSF12A, CLDN1, PJA2
